CPC012 HCC515 6H-1483-0018-10.0
Homo sapiens, Enrichr library LINCS L1000 Chem Pert

Set type: genes differentially expressed after treatment with a drug or compound
Resource: https://clue.io/

Up-regulated or higher (65):
MBNL1, KAT7, XK, DICER1, NPEPL1, EDA, COCH, DVL1, ADH5, PHKB, PSMD10, TBC1D1, ITGA2, CLCNKB, MELK, PPCDC, HAVCR1, ALDH18A1, REEP4, HSPH1, KHDRBS3, GNG5, CORO1A, CEP76, BSPRY,
PTK2B, EML3, HEMK1, PRY, CDH3, ATXN10, CLOCK, DTL, NREP, HOMER2, PKLR, SIRT3, DTNA, HSP90B1, TAPBPL, ISYNA1, IGHM, UTP14A, ATN1, EN1, CD44, KIRREL1, PLCE1, HNRNPH2, NARS1,
ALDOB, PLPBP, DPF2, CENPC, CPD, ZNF586, PGAM1, ITGA4, KAZN, ANO10, RAB11FIP2, AASS, PAGR1, DUSP6, ATP6V0E1

Down-regulated or lower (31):
ZNF821 RETREG2 DNAJC4 DSCR4 SQOR CMA1 DAG1 CALM1 PUM2 ZNF862 ADRB3 ERBB3 GRIK1 MAPK13 ATXN2L ATF7IP NRSN2 NMT1 KIAA0319L BRCA2 PLEKHH3 AP3S2 GM2A BID CDC42BPA
CIB2 CASP10 ART3 ARL2BP ASGR2 ZNF91
